Organism: Homo sapiens
Source: Enrichr library Proteomics Drug Atlas 2023
Set type: proteins whose abundance changes after treatment with a compound
Resource: https://www.nature.com/articles/s41587-022-01539-0

Up-regulated or higher (146):
ADGRG1, PRCP, SGMS2, EIF4A1, AREG, MAZ, ABCA13, BDNF, TTLL4, TMEM185B, ZDHHC20, APLP2, SLC16A6, TNFRSF10D, IFITM3, SLC6A17, STC2, UBL5, TTYH2, GAPDHS, TUBA1A, B4GALT5, CERK, TRIR, BMPR1B,
ABCC9, F3, GINM1, PET100, RPL26, CTSA, OSMR, MFGE8, NCOA4, ADGRL1, FAT3, IFNGR1, YBX3, ITM2C, TM7SF3, RNF149, RPL13, TNFRSF1A, APP, FGFR4, HSPA8, LIPA, PPP3CB, GNS, SLC1A5,
PLSCR1, TMEM59, ACVR1B, CLN3, WSB1, SLC30A9, CTSC, CD63, RPL6, RPL10, STEAP3, ITM2B, NME2, RPL31, PLA2G15, CPVL, DIPK1B, SPAG17, ZNF414, EIF4EBP1, GALNS, BACE2, LINGO1, PUM1, VAV1,
TMEM200A, RNF167, ALDOA, LRIG3, MROH6, RPS3A, CST6, IL6ST, ZNF317, SLC2A13, SPINT2, POLR2I, EREG, SLC4A11, PTPRS, NDFIP1, EZR, PLD3, MYRF, UNC5B, NBR1, RYK, RPS20, NDFIP2, MFAP3L,
PDE9A, TAX1BP1, STOM, PAH, COX4I1, GRN, CCNY, ENO1, ELF4, GID8, MYH10, SLC7A2, GM2A, TSPAN5, SDCBP, APOB, APOE, H1-4, F2RL1, ATP6V1F, FBN3, PIGH, RPS6, FAM234B, HNRNPU,
WWC3, CTSV, FGFR1, LRP10, TGFBR1, KMT2B, IFI30, DNAH5, TSPAN3, SLC38A2, TYRO3, CD320, HAS3, F2R, PLEKHB2, AEBP2, MED31, UGCG, HSBP1, TNFRSF21, CYLD

Down-regulated or lower (143):
- AASDH (aminoadipate-semialdehyde dehydrogenase)
- ABHD13 (abhydrolase domain containing 13)
- ABHD4 (abhydrolase domain containing 4, N-acyl phospholipase B)
- ABHD5 (abhydrolase domain containing 5, lysophosphatidic acid acyltransferase)
- ABHD6 (abhydrolase domain containing 6, acylglycerol lipase)
- ACTBL2 (actin beta like 2)
- ADCK1 (aarF domain containing kinase 1)
- AGAP2 (ArfGAP with GTPase domain, ankyrin repeat and PH domain 2)
- ALG10B (ALG10 alpha-1,2-glucosyltransferase B)
- ANKRD44 (ankyrin repeat domain 44)
- ARL6IP6 (ARF like GTPase 6 interacting protein 6)
- ATG2B (autophagy related 2B)
- BAIAP2 (BAR/IMD domain containing adaptor protein 2)
- BBS10 (Bardet-Biedl syndrome 10)
- BCL6 (BCL6 transcription repressor)
- BCORL1 (BCL6 corepressor like 1)
- BRD3 (bromodomain containing 3)
- CCDC158 (coiled-coil domain containing 158)
- CCDC66 (coiled-coil domain containing 66)
- CCDC71L (coiled-coil domain containing 71 like)
- CDKN1B (cyclin dependent kinase inhibitor 1B)
- CDS2 (CDP-diacylglycerol synthase 2)
- CECR2 (CECR2 histone acetyl-lysine reader)
- CHN1 (chimerin 1)
- CLK4 (CDC like kinase 4)
- COQ5 (coenzyme Q5, methyltransferase)
- CPEB3 (cytoplasmic polyadenylation element binding protein 3)
- CRADD (CARD and death domain containing adaptor protein)
- CREB3L2 (cAMP responsive element binding protein 3 like 2)
- CTIF (cap binding complex dependent translation initiation factor)
- CYP24A1 (cytochrome P450 family 24 subfamily A member 1)
- DAP (death associated protein)
- DCHS2 (dachsous cadherin-related 2)
- DEDD (death effector domain containing)
- DNAH12 (dynein axonemal heavy chain 12)
- DNAJB9 (DnaJ heat shock protein family (Hsp40) member B9)
- DOCK11 (dedicator of cytokinesis 11)
- DRC4 (dynein regulatory complex subunit 4)
- EIF5A2 (eukaryotic translation initiation factor 5A2)
- ELOF1 (elongation factor 1)
- ELOVL6 (ELOVL fatty acid elongase 6)
- ENC1 (ectodermal-neural cortex 1)
- ENO1 (enolase 1)
- FBXO44 (F-box protein 44)
- FKRP (fukutin related protein)
- FLYWCH1 (FLYWCH-type zinc finger 1)
- FMNL1 (formin like 1)
- FSTL3 (follistatin like 3)
- GDE1 (glycerophosphodiester phosphodiesterase 1)
- GEM (GTP binding protein overexpressed in skeletal muscle)
- GEMIN8 (gem nuclear organelle associated protein 8)
- HBA1 (hemoglobin subunit alpha 1)
- HGFAC (HGF activator)
- ITGAM (integrin subunit alpha M)
- KANK3 (KN motif and ankyrin repeat domains 3)
- KCTD17 (potassium channel tetramerization domain containing 17)
- KIAA1210 (KIAA1210)
- KMT2C (lysine methyltransferase 2C)
- LAMC2 (laminin subunit gamma 2)
- LEPROTL1 (leptin receptor overlapping transcript like 1)
- LIMCH1 (LIM and calponin homology domains 1)
- LMF1 (lipase maturation factor 1)
- LRFN3 (leucine rich repeat and fibronectin type III domain containing 3)
- LRRC14 (leucine rich repeat containing 14)
- LRRC7 (leucine rich repeat containing 7)
- LYST (lysosomal trafficking regulator)
- MAGT1 (magnesium transporter 1)
- MGMT (O-6-methylguanine-DNA methyltransferase)
- MYO1G (myosin IG)
- NAA38 (N-alpha-acetyltransferase 38, NatC auxiliary subunit)
- NFKBIA (NFKB inhibitor alpha)
- NHSL1 (NHS like 1)
- NOP16 (NOP16 nucleolar protein)
- OPA3 (outer mitochondrial membrane lipid metabolism regulator OPA3)
- ORMDL1 (ORMDL sphingolipid biosynthesis regulator 1)
- OSBPL7 (oxysterol binding protein like 7)
- PCBD2 (pterin-4 alpha-carbinolamine dehydratase 2)
- PCLO (piccolo presynaptic cytomatrix protein)
- PDE2A (phosphodiesterase 2A)
- PFN2 (profilin 2)
- PHF1 (PHD finger protein 1)
- PIP (prolactin induced protein)
- PKHD1 (PKHD1 ciliary IPT domain containing fibrocystin/polyductin)
- PLEKHG1 (pleckstrin homology and RhoGEF domain containing G1)
- PLEKHH1 (pleckstrin homology, MyTH4 and FERM domain containing H1)
- PLK4 (polo like kinase 4)
- PRG4 (proteoglycan 4)
- PSMC1 (proteasome 26S subunit, ATPase 1)
- PWWP3A (PWWP domain containing 3A, DNA repair factor)
- RAB24 (RAB24, member RAS oncogene family)
- RAB26 (RAB26, member RAS oncogene family)
- RAB5IF (RAB5 interacting factor)
- RBFOX2 (RNA binding fox-1 homolog 2)
- RECK (reversion inducing cysteine rich protein with kazal motifs)
- RFNG (RFNG O-fucosylpeptide 3-beta-N-acetylglucosaminyltransferase)
- RGN (regucalcin)
- RMDN2 (regulator of microtubule dynamics 2)
- RNASEL (ribonuclease L)
- RNF41 (ring finger protein 41)
- RWDD3 (RWD domain containing 3)
- SARDH (sarcosine dehydrogenase)
- SBSN (suprabasin)
- SERPINB8 (serpin family B member 8)
- SESN1 (sestrin 1)
- SIAH1 (siah E3 ubiquitin protein ligase 1)
- SIPA1L2 (signal induced proliferation associated 1 like 2)
- SKIL (SKI like proto-oncogene)
- SLC26A6 (solute carrier family 26 member 6)
- SLC35B3 (solute carrier family 35 member B3)
- SMAP1 (small ArfGAP 1)
- SNAPIN (SNAP associated protein)
- SPTA1 (spectrin alpha, erythrocytic 1)
- SRXN1 (sulfiredoxin 1)
- STOML1 (stomatin like 1)
- SULF2 (sulfatase 2)
- TAF10 (TATA-box binding protein associated factor 10)
- TANK (TRAF family member associated NFKB activator)
- TBC1D32 (TBC1 domain family member 32)
- TCOF1 (treacle ribosome biogenesis factor 1)
- TMEM147 (transmembrane protein 147)
- TMUB1 (transmembrane and ubiquitin like domain containing 1)
- TNK2 (tyrosine kinase non receptor 2)
- TRIP12 (thyroid hormone receptor interactor 12)
- TRMT2B (tRNA methyltransferase 2B)
- TRNP1 (TMF1 regulated nuclear protein 1)
- UBE2E2 (ubiquitin conjugating enzyme E2 E2)
- UQCRH (ubiquinol-cytochrome c reductase hinge protein)
- USP19 (ubiquitin specific peptidase 19)
- WNT10B (Wnt family member 10B)
- XRCC5 (X-ray repair cross complementing 5)
- YAF2 (YY1 associated factor 2)
- ZBTB45 (zinc finger and BTB domain containing 45)
- ZBTB5 (zinc finger and BTB domain containing 5)
- ZDHHC3 (zDHHC palmitoyltransferase 3)
- ZFP36 (ZFP36 zinc finger CCCH-type)
- ZKSCAN8 (zinc finger with KRAB and SCAN domains 8)
- ZNF236 (zinc finger protein 236)
- ZNF264 (zinc finger protein 264)
- ZNF337 (zinc finger protein 337)
- ZNF48 (zinc finger protein 48)
- ZNF518A (zinc finger protein 518A)
- ZNF776 (zinc finger protein 776)
- ZNF777 (zinc finger protein 777)

Gene set: Leupeptin
